Organism: Homo sapiens
Source: Harmonizome dataset NIBR DRUG-seq U2OS MoA Box Gene Expression Profiles
Set type: drug perturbation
Association: gene-drug perturbation associations by differential expression of gene following drug perturbation
Measurement: gene expression by RNA-seq

Increased expression (92):
THOC6 DTYMK TUBB CSNK2B NDUFA11 RPL41 CDC20 LGALS1 S100A6 COX8A COX5B S100A11 RPL18A UXT S100A9 HSPB1 RPL36 RPS5 MT1E RPLP1 PSMB3 RPL18 GSTP1 NDUFS7 RPL13A
NAA38 SSNA1 CLTA IFITM3 ETHE1 VPS28 ROMO1 COX6B1 COX4I1 PFN1 RPL28 RPL7A CIAO2B SSR4 FAU RPS9 NDUFA3 RNF181 GUK1 RACK1 LSM7 ECI1 APRT STX10 UBB
SNU13 RPLP2 UBC BLVRB NF2 RPL37A UQCR10 TSPO S100A2 NDUFB11 POLR2J ZNRD2 ETF1 CIB1 UBA52 TIMP1 NACA2 COX6A1 MZT2A SELENOM RPS18 TUBB4B M6PR MAPKAPK2 TBCB
MDH2 PHPT1 FAHD2B POLR2L NDUFA13 SNRPB RPS28 NDUFB7 RPS15 SCO2 PNKD NDUFB10 SDC3 KRT17 NSMCE1 GPX4 LAGE3

Decreased expression (28):
- RXYLT1 (ribitol xylosyltransferase 1)
- NFKBIA (NFKB inhibitor alpha)
- TTC3 (tetratricopeptide repeat domain 3)
- ZNF613 (zinc finger protein 613)
- NDN (necdin, MAGE family member)
- OSBPL9 (oxysterol binding protein like 9)
- MRFAP1 (Morf4 family associated protein 1)
- ALDH9A1 (aldehyde dehydrogenase 9 family member A1)
- STOM (stomatin)
- SPARC (secreted protein acidic and cysteine rich)
- DIPK1A (divergent protein kinase domain 1A)
- ARFGEF2 (ARF guanine nucleotide exchange factor 2)
- SYNCRIP (synaptotagmin binding cytoplasmic RNA interacting protein)
- FUNDC1 (FUN14 domain containing 1)
- SLBP (stem-loop histone mRNA binding protein)
- TPM1 (tropomyosin 1)
- NIPBL (NIPBL cohesin loading factor)
- CLTCL1 (clathrin heavy chain like 1)
- HLA-B (major histocompatibility complex, class I, B)
- XPNPEP1 (X-prolyl aminopeptidase 1)
- ALKBH3 (alkB homolog 3, alpha-ketoglutarate dependent dioxygenase)
- MYO9A (myosin IXA)
- MRPL50 (mitochondrial ribosomal protein L50)
- ZNF529 (zinc finger protein 529)
- HNRNPA1 (heterogeneous nuclear ribonucleoprotein A1)
- ACTN1 (actinin alpha 1)
- AFG3L2 (AFG3 like matrix AAA peptidase subunit 2)
- LRRC37B (leucine rich repeat containing 37B)

Set: AD-54-FG24_0.01uM
Dose=0.01uM, Perhexiline, Carnitine O-Palmitoyltransferase Inhibitors;NOX2 Inhibitors targeting CPT1A, CPT2, CYBB (Novartis, 4746)
Link: https://pubchem.ncbi.nlm.nih.gov/compound/4746
